amikacin
Homo sapiens, DSigDB

Evidence: expression signature from Connectivity Map microarrays

Down in PC3 cells (334):
H4C8, PALM2AKAP2, COPE, BUB1, RAB5A, GULP1, MIR4691, TIMM23B, TRAM1, RPS6, TMEM87A, IFITM3, METTL13, AP3B1, DDA1, BCL2L1, PGD, OTUB1, NDUFS3, MET, ILF2, ZNHIT1, HSP90AB1, BLVRA, XPO7,
TMED2, CHURC1-FNTB, EXOSC4, NBPF15, NBPF12, H2BC6, MAP3K7, MPZL1, UBE2L3, CD59, DDAH2, VDAC1, TRBC1, TMCO1, H2BC5, H4C1, MIR4745, H4C12, TFDP1, CLINT1, ATP5MC3, BHLHE40, UROD, BIRC5, SNURF,
RANGAP1, KIF2C, H4C16, PEBP1, DDOST, RPL13A, H2AC19, TUBB, SEC23A, KRT8, POLR2J2, H4C4, PTBP1, GNS, PFN1, H4C5, GATD3, MAGOH, SKP2, CHMP1B, SIVA1, APP, SLC16A3, PSEN1, POLR2J3,
UQCR10, SCAMP1, PSAP, FKBP1A, HYPK, LINC00273, RPL13AP6, NONO, TMX1, POLR2J, MSH6, SRSF1, RFC5, SMARCA2, HNRNPH1, NDUFS8, CALU, POLR2J4, DDT, SNRPN, CARHSP1, GLUL, XPNPEP1, FARSA, CCNE2,
EXOSC5, PHB1, MIR1282, RPL18, LSM7, PSMB5, RNF114, SAP30, FKBP4, CLIC4, APLP2, NRBP1, RPL13AP5, COMMD4, KLF6, TUSC2, RBFOX2, HSPB1, H4C13, MBTPS2, H2BC7, PDLIM4, COPA, H2AC18, SF3B5,
TSPAN1, ATP5MC2, MCM4, SNAP23, GADD45GIP1, MAPK1, PDCD5, NBPF11, GANAB, HES1, CLDN4, OAZ2, B2M, SLC29A1, FTL, DHPS, CCN1, GLRX, LSM2, ZFPL1, YWHAZ, SNORD33, MPDU1, CD9, CTTN,
GMPR2, UPK3BL1, UBE2N, GLRX3, MED6, ABT1, NXT2, ANAPC5, SPTLC1, AGA, NOP16, TSPO, ACTB, PEG10, TAF9B, H2BC10, NDUFV1, NBPF14, SENP2, ACLY, LAMP1, SNORD14D, KRT19, H2BC4, YIPF5,
LSM4, GAMT, PSMC3, M6PR, ID1, PRKDC, RRAS2, H2BC12L, TUBB3, FCF1, COIL, SMARCA4, NUP62, PRPF4, RABAC1, TSPAN4, IDH3B, NBPF10, H4C6, H4C15, PRPF31, CDK2, PPP2R1A, UBE4B, MAT2A,
CYB5B, GLUD2, COMMD10, H4C11, HSPA8, NOTCH2, TPM1, DDX3X, PGRMC1, MRPS18B, SUMO2, H4C14, MRPL23, PQBP1, SNORD35A, TMEM230, SHMT2, TMEM135, PMVK, YBX1, WDR1, NDUFB8, RRM1, SNORD14C, PPIB,
PXN, NDUFB7, TSPAN3, PPIE, TXN2, SNORD107, TRAPPC2L, SLC25A11, NOP10, CXCL8, PPM1G, SPAG9, LDLR, PLAU, ANP32A, AK2, SNRNP40, PLEC, EMP3, ARFRP1, H4C9, SERF2, SNORD34, EXOSC7, RPS9,
COA1, EEF1D, EXOSC2, POLR3K, SRGN, NOSIP, BSG, DHRS2, NBPF9, NSD2, TAB2, PRMT1, TIMM23, CAT, SNORD32A, H4C3, GTF2I, NBPF7P, PFDN5, PWARSN, NEDD8, GAPDH, POLR1C, KPNA1, TAF12,
FUS, IDH3G, NBPF8, PDXK, EXOC5, NDUFA13, GADD45B, PHLDA1, HNRNPC, PKP4, TUBB4B, MRPS12, FH, GPS1, ARF1, GDI2, IMP3, PPP1CA, OAZ1, EIF2S3, STIP1, GSTP1, DNPH1, DNASE2, CAPRIN1,
ATP6V1A, RAC2, NDUFS7, SUMO3, ILF3, ENO1, DNAJB6, CSTF1, PI3, POLR2E, ARF6, H2BC8, VDAC3, SELENOT, TAGLN2, PPIF, RBX1, MIR3620, ERG28, H4C2, TSR3, SNRPC, POLR2F, RPL11, AIP,
SZRD1, TSN, MRPL12, UBE2G2, TRRAP, FNTB, SNW1, FEN1, TBCB

Up in PC3 cells (10):
EEF1D, H3-3A, HIRA, MARCKS, MTCL2, RAD23B, RPL14, RPL38, RPS11, TCF3
